Gene set: MSI2 Hematopoietic Stem Overexpression GSE70685
Species: Homo sapiens
Database: Enrichr library RNA-Seq Disease Gene and Drug Signatures from GEO
Study: GSE70685
Set type: genes differentially expressed between conditions of a GEO RNA-seq study
Resource: http://www.ncbi.nlm.nih.gov/geo/

Up-regulated or higher (491):
ABLIM1, AC012314, ACP1, ADA, ADH5, ADSL, AGBL5, AHCY, AK4, AKR1A1, AKR1B1, AKR7A2, ALDH18A1, ALDH1A1, ALYREF, AMD1, ANAPC1, ANAPC5, ANKRD28, AP2B1, AP3M1, APEH, APEX1, ARHGDIB, ARHGEF6,
ARL6IP4, ATIC, ATP5F1A, ATP5MC2, ATP5MC3, ATP6V1G1, ATXN7L3B, BAALC, BCAP31, BCAT1, BCR, BEX3, BLMH, BTF3, BUB3, BZW1, BZW2, C12orf57, C19orf48P, CARHSP1, CASP2, CAT, CBX1, CBX2, CCNB1IP1,
CCNG1, CCT2, CCT3, CCT4, CCT5, CCT7, CCT8, CD33, CD34, CD59, CDC45, CDC6, CDCA7, CDCA7L, CDK2, CDK2AP1, CDK4, CDK5RAP3, CDK6, CELF2, CENPF, CERK, CH507-9B2, CHCHD2, CHEK1,
CKS2, CLDN10, CLIC1, CLNS1A, CNBP, COMMD7, COPS4, COX4I1, COX6B1, COX7A2L, CPNE1, CPXM1, CTNNB1, CTNNBL1, CYFIP2, CYTL1, DARS2, DBN1, DCAF12, DCTPP1, DDAH2, DDB1, DDX1, DDX39B, DEPTOR,
DHCR24, DHFR, DHX15, DHX9, DIPK1B, DKC1, DNAJC9, DTL, DUT, EDF1, EEF1B2, EEF1D, EEF1G, EEF2, EGFL7, EID1, EIF2AK1, EIF3D, EIF3E, EIF3K, EIF3L, EIF4A1, EIF4A2, EIF4B, ELOB,
ENO1, ERG, ERGIC1, ERH, EWSR1, EZR, FABP5, FAM117A, FAM216A, FANCD2, FARSA, FAU, FBL, FCER1A, FDFT1, FEN1, FREM1, FSTL1, FUBP1, FYTTD1, GALNT7, GAPDH, GART, GINS2, GMFG,
GMNN, GPX4, GSTP1, GTF2IP1, GYPC, H2AZ1, H3-3A, H3P6, HACD3, HADH, HADHB, HDGF, HELLS, HINT1, HLA-A, HMCES, HMGB1, HMGN2, HNRNPA1, HNRNPC, HNRNPF, HNRNPH1, HNRNPK, HSBP1, HSH2D,
HSP90AA1, HSP90AB1, HSPD1, ICAM3, IFITM1, IFITM2, IGHM, IGLL1, ILF2, IMPDH2, IPO5, IPO7, ISYNA1, ITM2A, JARID2, JPT2, LAPTM4B, LARS1, LDHB, LOC102724594, LRRC75A, LSM4, LSM7, LTAP1, LY6E,
LYL1, MACROH2A1, MAD2L1, MAGED2, MAPKAPK3, MAT2A, MATK, MATR3, MCM2, MCM3, MCM4, MCM6, MCM7, MFGE8, MIF, MLC1, MORF4L1, MRPL11, MRPL57, MRPS16, MRPS27, MRTO4, MSI2, MSN, MSRB3,
MT-ATP8, MTHFD1, MYB, NAA38, NAE1, NAP1L1, NAT10, NCBP2, NDC1, NDUFA11, NDUFA13, NFE2, NGRN, NHP2, NME1, NME2, NOB1, NONO, NOP56, NPDC1, NPM3, NPR3, NREP, NRIP1, NT5C2,
NUDT21, NUP205, NUSAP1, NUTF2, ODC1, OGT, P2RY8, PAICS, PAIP2, PARK7, PARP1, PCNA, PEBP1, PFKM, PGAM1, PGK1, PHB1, PHGDH, PIH1D1, PIM1, PLIN2, PLIN3, PNP, POLE3, POLR1H,
POLR2C, POLR2D, PPA1, PPIA, PPIL1, PPM1F, PRDX1, PRDX3, PRDX4, PRDX6, PRMT1, PRMT5, PROM1, PRSS57, PSMA6, PSMB4, PSMB5, PSMB8, PSME1, PTPRCAP, PXDN, PYCR2, RACK1, RAN, RASGRP2,
RBM8A, RBMX, RCC1, RCN2, RETREG2, RFWD3, RNASEH2C, RPA1, RPL10, RPL10A, RPL11, RPL12, RPL13, RPL13A, RPL14, RPL15, RPL17, RPL18, RPL18A, RPL19, RPL21, RPL23, RPL23A, RPL23AP42, RPL24,
RPL26, RPL27, RPL27A, RPL28, RPL29, RPL3, RPL30, RPL31, RPL32, RPL34, RPL35, RPL35A, RPL36, RPL37, RPL37A, RPL38, RPL39, RPL4, RPL41, RPL5, RPL6, RPL7, RPL7A, RPL8, RPL9,
RPL9P8, RPLP0, RPLP1, RPLP2, RPN2, RPS10, RPS11, RPS12, RPS13, RPS14, RPS15, RPS15A, RPS16, RPS17, RPS18, RPS19, RPS2, RPS20, RPS21, RPS23, RPS25, RPS26, RPS27A, RPS28, RPS28P7,
RPS29, RPS3, RPS3A, RPS4X, RPS4Y1, RPS5, RPS6, RPS7, RPS8, RPS9, RPSA, RPUSD4, RRM1, RRP7A, RSL24D1, RUVBL1, RUVBL2, SCRN1, SDHC, SEL1L3, SELENOH, SELL, SERF2, SERPINB1, SERPINB6,
SET, SF3A3, SF3B5, SFXN1, SHMT2, SINHCAF, SIVA1, SKP1, SKP2, SLC16A1, SLC25A3, SLC25A6, SLC39A14, SLC39A6, SMIM24, SMN1, SNRNP200, SNRPB, SNRPD2, SNU13, SOCS2, SORL1, SPINK2, SPINT2, SPN,
SPTAN1, SPTBN1, SRP14, SRP9, SRPRB, SRSF3, SRSF9, SSR2, SSR4, STING1, STMN1, STMN3, STOML2, STT3B, SUMO2, SYNGAP1, SYPL1, TAF7, TAGLN2, TENT5C, TESPA1, TFDP2, TIE1, TIMELESS, TM7SF3,
TMBIM6, TMCO1, TMED9, TMEM106C, TMEM123, TMEM230, TMX2, TNPO1, TP53BP1, TPI1, TPM3, TPM4, TPT1, TRA2B, TRBC2, TSN, TSPAN3, TSPOAP1, TUBA1B, TUBB, TUFM, TXNDC5, TYMS, UBA2, UBA52,
UBB, UBE2L6, UBE2N, UBL5, UNC119B, UNG, VAMP8, VDAC1, WDR77, XBP1, XRCC6, YWHAE, YWHAQ, ZNF22, ZNF521, ZNF664

Down-regulated or lower (497):
AC010970, ACADVL, ACSL4, ACTB, ACTG1, ACTN1, ACTN4, ACTR2, ACTR3, ADAM28, ADCY7, ADD1, ADNP, AFF1, AHNAK, AHRR, AKNA, ALDOA, ANK1, ANKHD1, ANKRD11, ANPEP, ANXA1, ANXA2, ANXA5,
AP2A1, AP2M1, AP3D1, ARHGAP18, ARHGAP45, ARHGDIA, ARID1A, ARPC1B, ARPC2, ARPC3, ARPC5, ATP11B, ATP13A3, ATP2A2, ATP5F1B, ATP6V0C, ATP6V1A, ATP6V1B2, ATXN2L, AZU1, B2M, BAG6, BAZ1A, BLVRB, BMP2K,
BNIP2, BPTF, BRD2, BRI3BP, BTK, CALM1, CALM2, CALR, CANX, CAP1, CAPN1, CAPN15, CAST, CCDC69, CCDC88A, CCND3, CCNI, CCNL1, CCR2, CD36, CD63, CD74, CDC50A, CDV3, CFL1,
CHD3, CHD4, CIC, CIITA, CITED2, CLC, CLDND1, CLTC, CLUH, CMIP, CNN2, CNOT1, CORO1A, CORO1C, COTL1, CPA3, CREBBP, CSDE1, CSF1R, CSF2RB, CST3, CTSB, CTSD, CTSG, CTSS,
CTSZ, CYBB, CYP1B1, DAZAP1, DDI2, DDOST, DDX21, DDX3X, DDX5, DEK, DIAPH1, DMTN, DNAJA4, DNM2, DNMT1, DOCK8, DUSP3, DYNC1H1, EDEM1, EFHD2, EGR1, EHBP1L1, EIF1, EIF3A, EIF3B,
EIF4EBP2, EIF4G1, EIF4G2, EIF4G3, EIF4H, EIF5B, ELANE, EMILIN2, ENG, EP300, EP400, EPX, ERP29, F13A1, FADS2, FAM120A, FASN, FBRS, FBXO7, FECH, FERMT3, FGL2, FLII, FLNA, FMNL1,
FOS, FTH1, FTL, FURIN, G6PD, GABARAP, GATA2, GCNT1, GLUL, GNAI2, GNAS, GPI, GPR183, GPX1, GRB2, GRK2, GRN, GSE1, GSN, GTF2I, HBA1, HBA2, HBB, HBD, HBG2,
HCFC1, HCK, HCLS1, HDAC7, HDC, HDLBP, HECTD1, HERC2, HEXB, HK1, HLA-B, HLA-DPA1, HLA-DQA1, HLA-DRA, HLA-DRB1, HMGCR, HMGCS1, HNRNPAB, HNRNPD, HNRNPM, HNRNPU, HNRNPUL1, HNRNPUL2, HP1BP3, HPGD,
HPGDS, HSP90B1, HSPA5, HSPH1, HUWE1, HYOU1, IFI16, IFI30, IGF2R, IKZF1, IL10RA, IL17RA, IL6R, INF2, INPP5D, INSIG1, INTS1, IQGAP1, IQGAP2, IREB2, IRF2BP2, IRF8, ITGA2B, ITGA4, ITGAL,
ITGB1, ITGB2, ITGB3, ITM2B, ITPR1, JAML, JUNB, JUND, KCNH2, KCTD12, KDM2A, KDM2B, KHSRP, KIAA0930, KIF11, KIF5B, KIT, KLF13, KLF6, KMT2D, KPNB1, KTN1, LAMP1, LAPTM5, LARP1,
LASP1, LAT, LCP1, LDHA, LENG8, LMNA, LMNB1, LMO4, LPXN, LRPPRC, LRRFIP1, LSS, LTBP1, M6PR, MAFG, MAN2B1, MAZ, MBNL1, MCL1, MDN1, MED13L, MEF2C, MEF2D, METAP2, MKI67,
MNDA, MOB1B, MPEG1, MPO, MS4A3, MS4A6A, MT-ATP6, MT-CO1, MT-CO2, MT-CO3, MT-CYB, MT-ND1, MT-ND2, MT-ND3, MT-ND4, MT-ND4L, MT-ND5, MT-ND6, MTATP6P1, MTDH, MTPN, MTRNR2L1, MTRNR2L12, MTRNR2L8, MXD1,
MYC, MYH9, MYL12A, MYL6, MYO1F, MYO9B, NAIP, NBEAL2, NCOA4, NCOR2, NFKB1, NGFR, NIBAN2, NOTCH2, NPIPB5, NRDC, NUMA1, NUP210, OAZ1, OGFRL1, OS9, OSBPL8, P4HB, PABPC1, PABPC4,
PAK1, PAK2, PANK3, PAPOLA, PBRM1, PCBP1, PCBP2, PDCD4, PDIA3, PDIA6, PDS5A, PDXDC1, PFN1, PICALM, PIEZO1, PJA2, PKM, PLEC, PLEK, PLK1, PLXNB2, POLR2A, POLR2E, PPIF, PPP1R15A,
PPP1R9B, PPP6R1, PREX1, PRG2, PRKAR1A, PRKAR2B, PRPF40A, PRPF8, PRRC2A, PRRC2B, PRRC2C, PRTN3, PSAP, PTBP1, PTBP3, PTK2B, PTMA, PTPN1, PTPRC, QKI, QSOX1, RAB27B, RAB31, RAC1, RAC2,
RAP1B, RAPGEF1, RAVER1, RB1, RCOR1, RERE, RHAG, RNASE2, RNF24, RP11-572P18, RP11-848G14, RPL36A, RPS24, RPS6KA3, RRBP1, RREB1, RTN4, RUNX1, RYBP, S100A11, S100A4, S100A6, S100A8, S100A9, SAMHD1,
SBNO2, SDCBP, SERBP1, SETD2, SF1, SF3A1, SF3B2, SFPQ, SH3BGRL3, SH3KBP1, SLC25A37, SLC44A1, SMARCA2, SMARCC1, SMC4, SNX3, SON, SOS1, SPEN, SPI1, SPTA1, SQLE, SREBF2, SRGN, SRRM2,
SRSF11, STAB1, STAT3, STOM, STXBP5, SUPT6H, SURF4, SUZ12, SYK, TACC1, TBC1D14, TCF3, TCIRG1, TET2, TFRC, TGFB1, TGFBI, TGOLN2, THBS1, TIFAB, TKT, TLN1, TM9SF3, TMED10, TMEM167A,
TMEM170B, TMPO, TMSB10, TMSB4X, TNFRSF1B, TNRC18, TOP1, TOP2B, TPCN1, TPP1, TPR, TPSAB1, TPSB2, TRIP12, TYMP, U2SURP, UBAP2L, UBE2V1, UBP1, UBQLN1, UBR4, UQCRB, USP14, USP15, USP7,
USP9X, VCAN, VCL, VCP, VIM, VWA5A, WASF2, WDR1, WDR26, WIPF1, WNK1, XPO1, YBX1, YLPM1, YWHAB, YWHAG, YWHAZ, ZEB2, ZFP36L2, ZFPM1, ZMIZ1, ZYX
